# CPC014 MCF7 24H-mls-0435526.0001-10.0

Organism: Homo sapiens
Source: Enrichr library LINCS L1000 Chem Pert
Set type: genes differentially expressed after treatment with a drug or compound
Resource: https://clue.io/

Up-regulated or higher (62):
HAVCR1, MTCL2, CHD8, KIAA0509, SNHG32, ABCE1, ARHGEF17, CLEC7A, EIF5A, PNP, LST1, ZNHIT2, CDK17, IFT74, DLEC1, TFPI, ADA, CD164, RAB11A, ENSA, DTNA, SH3BP5, FAM149B1, HSF4, ZNHIT3,
OGFOD1, NUP98, ADAM17, KLHL21, KLK2, MEAK7, BNIP2, LINC00574, AKAP13, ZNF443, TCF3, ISG20, PLPBP, ZNF79, GULP1, ARF6, FPR2, ZNHIT6, INHBE, NQO2, H2BC8, BCLAF1, HSPG2, KDM6A, ACAA2,
FBXL6, CEP68, TCF12, COPZ1, DPT, ZNF787, ZNF783, OXCT1, CRLF1, AHCYL2, AGRN, MIA2

Down-regulated or lower (92):
- DHX9 (DExH-box helicase 9)
- GPR137 (G protein-coupled receptor 137)
- NALF2 (NALCN channel auxiliary factor 2)
- ADAM5 (ADAM metallopeptidase domain 5 (pseudogene))
- GPD2 (glycerol-3-phosphate dehydrogenase 2)
- CIB2 (calcium and integrin binding family member 2)
- FST (follistatin)
- EEF1D (eukaryotic translation elongation factor 1 delta)
- ELK4 (ETS transcription factor ELK4)
- CDKN1A (cyclin dependent kinase inhibitor 1A)
- PGGHG (protein-glucosylgalactosylhydroxylysine glucosidase)
- ANKRD36BP2 (ankyrin repeat domain 36B pseudogene 2)
- ALDH3B1 (aldehyde dehydrogenase 3 family member B1)
- CCDC15 (coiled-coil domain containing 15)
- RAB27A (RAB27A, member RAS oncogene family)
- CHD3 (chromodomain helicase DNA binding protein 3)
- ACTB (actin beta)
- GAP43 (growth associated protein 43)
- SATB1 (SATB homeobox 1)
- EHMT1 (euchromatic histone lysine methyltransferase 1)
- CASKIN2 (CASK interacting protein 2)
- ABCG1 (ATP binding cassette subfamily G member 1)
- BCL6 (BCL6 transcription repressor)
- BECN1 (beclin 1)
- BBLN (bublin coiled coil protein)
- FERMT2 (FERM domain containing kindlin 2)
- CDK4 (cyclin dependent kinase 4)
- ALDOC (aldolase, fructose-bisphosphate C)
- CAPN3 (calpain 3)
- BNC2 (basonuclin zinc finger protein 2)
- ERG (ETS transcription factor ERG)
- MNAT1 (MNAT1 component of CDK activating kinase)
- CD4 (CD4 molecule)
- DPM3 (dolichyl-phosphate mannosyltransferase subunit 3, regulatory)
- KIF14 (kinesin family member 14)
- TOPBP1 (DNA topoisomerase II binding protein 1)
- TMEM109 (transmembrane protein 109)
- FMO2 (flavin containing dimethylaniline monoxygenase 2)
- CEP135 (centrosomal protein 135)
- FLNA (filamin A)
- COA1 (cytochrome c oxidase assembly factor 1)
- GTF2A2 (general transcription factor IIA subunit 2)
- AAK1 (AP2 associated kinase 1)
- TACC2 (transforming acidic coiled-coil containing protein 2)
- COLGALT2 (collagen beta(1-O)galactosyltransferase 2)
- B3GALT1 (beta-1,3-galactosyltransferase 1)
- CENPN (centromere protein N)
- LBR (lamin B receptor)
- IMPDH1 (inosine monophosphate dehydrogenase 1)
- HHLA1 (HHLA1 neighbor of OC90)
- BCAR3 (BCAR3 adaptor protein, NSP family member)
- CALCRL (calcitonin receptor like receptor)
- CDK16 (cyclin dependent kinase 16)
- CAT (catalase)
- LARP1 (La ribonucleoprotein 1, translational regulator)
- CYP1A1 (cytochrome P450 family 1 subfamily A member 1)
- CCL5 (C-C motif chemokine ligand 5)
- CNOT4 (CCR4-NOT transcription complex subunit 4)
- MTCL1 (microtubule crosslinking factor 1)
- AMD1 (adenosylmethionine decarboxylase 1)
- LAGE3 (L antigen family member 3)
- GOSR2 (golgi SNAP receptor complex member 2)
- ZNF586 (zinc finger protein 586)
- DVL2 (dishevelled segment polarity protein 2)
- MYL9 (myosin light chain 9)
- CELA2B (chymotrypsin like elastase 2B)
- GATA4 (GATA binding protein 4)
- SYPL1 (synaptophysin like 1)
- CTRL (chymotrypsin like)
- DUSP7 (dual specificity phosphatase 7)
- ARRB2 (arrestin beta 2)
- ATP2A3 (ATPase sarcoplasmic/endoplasmic reticulum Ca2+ transporting 3)
- CD3G (CD3 gamma subunit of T-cell receptor complex)
- ARTN (artemin)
- CENPM (centromere protein M)
- TM9SF3 (transmembrane 9 superfamily member 3)
- ASMT (acetylserotonin O-methyltransferase)
- DUT (deoxyuridine triphosphatase)
- FLT1 (fms related receptor tyrosine kinase 1)
- DSP (desmoplakin)
- LSR (lipolysis stimulated lipoprotein receptor)
- BRCA2 (BRCA2 DNA repair associated)
- GHRHR (growth hormone releasing hormone receptor)
- APOC4 (apolipoprotein C4)
- AKAP13 (A-kinase anchoring protein 13)
- POP4 (POP4 ribonuclease P/MRP subunit)
- CES3 (carboxylesterase 3)
- GOLGA1 (golgin A1)
- DECR1 (2,4-dienoyl-CoA reductase 1)
- DUSP3 (dual specificity phosphatase 3)
- ASGR2 (asialoglycoprotein receptor 2)
- DNTTIP2 (deoxynucleotidyltransferase terminal interacting protein 2)
